Organism: Homo sapiens
Source: Enrichr library MCF7 Perturbations from GEO
Set type: genes differentially expressed in MCF7 cells after a perturbation
Resource: http://www.ncbi.nlm.nih.gov/geo/

Up-regulated or higher (284):
AARS1 ADPRM AGA AKR1A1 AKR1C1 ALDH3A1 AMOTL2 ANK3 ANKRA2 ANKRD11 ANKRD13C-DT ANKRD36B ANXA3 AQP3 ARMCX5 ASNS ASS1 ATF3 ATF4 ATP2C2 BBC3 BBOF1 BBS1 BCL2L2 BEST1
BIRC3 BLNK BTG1 BTG2 C1GALT1C1 C2orf68 C5AR1 CALCOCO2 CAP2 CARS1 CBS CCDC6 CCDC7 CCL20 CCNG2 CD55 CDK7 CDKN1A CEBPB CEBPG CELSR2 CHAC1 CLCN3 CLGN CLIC4
CLIP1 CLK1 COBL COLGALT2 CRIP1 CSNK2A2 CYP1A1 CYP1B1 DCAF16 DCLK1 DDIT3 DDIT4 DDX60 DEPTOR DET1 DHRS2 DHRS3 DNAJB9 DNAL4 DYNC2LI1 EFNA1 EIF1 EIF4EBP1 ELOA-AS1 EPRS1
FAXDC2 FHL2 FILIP1L FOS GADD45A GARS1 GDF15 GEM GPR37L1 GREB1 GTPBP2 H2AC25 H2AC6 H2BC21 HAX1 HDAC5 HERPUD1 HMOX1 HPGD HSPA13 IARS1 IER5 IFIT1 IFIT5 IFRD1
IFT140 IFT20 IGBP1 IGFBP4 INHBE INKA2 IQCB1 IRF1 IRF7 IRF9 ISG20 JUN KAT2B KCNE4 KCTD15 KDM4A KLF4 KLF5 KLHL24 LAMP3 LCN2 LETMD1 LHFPL2 LINC00963 LMCD1
LOC100506076 LOC100506935 LOC100507619 LOC100510224 LOC257152 LONP1 MAP1B MAP1LC3B MARF1 MARS1 MATCAP2 MCM3AP-AS1 MED13L MEX3C MID1IP1 MINDY1 MIR22HG MKNK2 MTHFD2 MTIF2 MVP MYC N4BP3 NAGK NARS1
NAV2 NBR2 NEAT1 NEDD9 NFE2L1 NFE2L2 NFIL3 NIBAN1 NOP53 NPIPA1 NUPR1 OAS1 OFD1 PAQR6 PARP6 PBLD PCDHA1 PCK2 PDZK1 PHGDH PIP5K1B PKIG PLA2G4C PLAC1 PMAIP1
PNRC1 POLR1D POMZP3 PPM1E PPOX PPP1R15A PRNP PSPH PYCR1 PYROXD1 R3HDM2 RAB11FIP1 RAB17 RAP1A RASGRP1 RB1CC1 RBCK1 RCN1 RELB RIT1 RND3 RNF113A RNF187 RNF41 RNF44
RNFT1 RPS6KA2 RRAS RSL24D1 S100A14 S100P SAMD9 SARS1 SGCG SHMT2 SIAH2 SKIC3 SLC1A4 SLC1A5 SLC25A36 SLC35D2 SLC35E2A SLC3A2 SLC43A1 SLC7A1 SLC7A11 SLC7A5 SLPI SNHG17 SNHG32
SOS1 STC2 SULF1 SYNE3 TACC2 TARS1 TBCC TES TESMIN TIMP3 TMEM230 TMEM254 TMEM267 TMEM268 TMEM80 TNFAIP3 TOMM70 TRAPPC2 TRIB3 TRIM16 TSC22D3 TSKU TSLIG2 TTC33 TXNIP
TXNL4B TXNRD1 TYRP1 UFM1 ULBP1 ULK1 VEGFA VEZF1 VPS37C WARS1 WDR33 WDR45 XPC XPOT YARS1 YPEL5 ZCCHC8 ZFAND1 ZFYVE26 ZHX2 ZIC1 ZNF140 ZNF204P ZNF227 ZNF268
ZNF271P ZNF302 ZNF304 ZNF33B ZNF345 ZNF573 ZNF606 ZP3 ZSCAN18

Down-regulated or lower (316):
SPANXA1, PXMP4, HTRA1, SRM, EXO1, QPRT, METRN, RFC3, HSPE1, PDK3, CHAF1A, PRDX6, TESC, HELLS, PMP22, RPA1, MMD, GALNT10, ISYNA1, UGT2B17, SPC25, HNRNPD, ISOC2, CHEK1, POLR3K,
BID, PFKP, KPNA3, LHX2, NUP62CL, RFC5, PODXL, SRR, FABP5, FKBP1B, WDHD1, NCS1, FGFR4, FADS1, PRPS2, SLC52A2, CENPN, HMMR, ERCC6L, RFC2, COCH, FGFR3, DHFR, CCNE2, BLM,
SACS, MELK, PIP4K2C, CFAP20, TYMS, MICALL2, LMNB1, HMGCS1, CSPG5, DUT, ATAD2, RAC3, RAD54L, USP39, HSPA14, CRLF1, GMNN, MAP4K2, HPSE, PDE9A, PNP, PBK, CHRNA5, MCM7, RBM14,
TUBG1, TK1, BRINP3, TRIP13, UFD1, MYBL2, RET, CDK1, OIP5, LPCAT1, EMSY, MCM3, CASP8AP2, ACLY, ADD3, DNA2, DSCC1, SPANXC, AMDHD2, GCDH, PXDN, POLQ, MKI67, NPM3, MNS1,
TUBA3C, TAF5, HSPH1, MICB, TTK, SPAG5, CTSV, PCYT2, HSD17B6, UNG, POLE2, POLA2, NCAPH, MICA, CDCA3, CENPI, RAD51AP1, TIPIN, IDE, RIBC2, SMC2, MRPL23, DLEU2, TMEM45A, SPOUT1,
GDF1, TFDP1, PSME3, RGS19, FHOD1, GINS4, DNAJC9, NELL2, GLA, SCD, TACC3, TMEM121, PLOD1, ACOT7, RAD51B, CDC25A, CAMK1, MRPL12, TLCD3A, MCM6, CCNE1, POLE, PSMC3IP, CEP55, GMPPB,
DHCR24, CCND3, E2F1, DEPDC1, GAL, P4HA2, TUBA1B, SLC12A2, FIRRM, SUV39H2, DTL, CORO1A, ATXN10, NEIL3, LSM3, RRM1, GALE, GNG4, BRCA1, DHX9, PYCR3, CSRP2, PARP1, COX16, RPS26,
MCM4, TIMELESS, FEN1, DARS2, CTPS1, IGFLR1, CBX5, EFEMP1, EAF2, BRCA2, ZWINT, EPHA7, MCMBP, HPRT1, PGM1, FANCA, CSE1L, SLCO4A1, ID2, GPATCH2, NCAPG, GINS3, JAG2, NCAPG2, VRK1,
FERRY3, KCNS3, COX7B, NUP85, IDH3A, RRM2, ORC6, NDRG4, DCTPP1, GINS2, WDR76, C9orf40, PIMREG, ASF1B, GINS1, KCNJ8, PSMD1, FN3KRP, ACO1, ATAD5, SLC25A1, MRPL17, CNNM3, HJURP, SLC29A1,
JPT1, CALR, SKP2, HSPA2, GOT2, MYH10, H4C3, GAMT, DSN1, PYGL, LOC81691, STIL, CENPU, NAA15, CORO1C, NES, MYO19, SLC20A1, MAGOHB, EIF5, GBE1, SALL2, DNMT3B, FANCI, BEX3,
ZNF557, ORC1, MTHFD1, CDC20, RECQL4, ENO2, MSRB1, SMCO4, CLPB, GPER1, NXN, CKS1B, CENPQ, MCM10, NCAPD3, PCDH7, DNAJC22, LRP8, PRKRA, RPP40, DBF4, LTBP1, NME4, CDC6, ID1,
IDI1, SHCBP1, LANCL2, INSIG1, RAD54B, AK4, MCM2, SNRNP25, IVNS1ABP, ARHGAP11A, SRSF7, PGP, PRPS1, NECTIN3, NRGN, DENND1A, MAD2L1, POLA1, UBR7, TUBA4A, LDHB, DEF8, SRSF2, CDC45, EGLN3,
MAP3K6, LIG1, ACOX2, TUBB6, STAU2, ZWILCH, MCM5, ASL, TMSB15A, HNRNPAB, PGBD5, CTNNAL1, ALDOC, TCP1, KIF15, ACAT2

Gene set: glutamine GSE62673 mcf7:159
Study: GSE62673
